# ESRRA DEFICIENCY MOUSE GSE7196 CREEDSID GENE 673 UP

Organism: Mus musculus (genes given as human orthologs)
Source: ChEA3 benchmark signatures
Content: genes that go up after a single transcription factor is knocked out, knocked down or overexpressed (GEO study)

Genes (280):
COL3A1, NPPA, IGFBP5, NDUFV1, PGM5, RGS2, ALDH1B1, HSP90AA1, RAPGEF2, AQP1, TGM2, RPL10, HNRNPU, RPS26, PKIG, FAM81A, SGK1, SERPING1, LHFPL6, SUGT1, ATP5PF, GPX3, PSMA2, TPPP3, SNX3,
SOX18, PGAM1, ETFA, ACTG1, DCN, NEXN, CALR, RABAC1, RPL36, MYL9, PLAGL1, NEDD4, DYNLL1, SORBS1, CRIP1, FAU, CCN2, RPL7, PPP2CA, HK1, RPL5, RPL27A, MANF, DNAJA1, MDH1,
CRYAB, ARF1, RPL39, RPS14, IDH3A, ERO1A, EEF2, IDH2, SERPINH1, COL6A3, DDIT4, PPP1R3C, CCNI, MTUS2, PPIF, CD9, GSN, NOCT, SQSTM1, NPTN, EIF1, PTGDS, APPL2, PPP1R1B, MYLK3,
TNNI3, IFT81, HINT1, RPL21, CTNNB1, SLC43A3, RPS24, FASN, PKD2, KCNA5, GOT1, KLF15, RPL8, CCN3, RPL37A, PGK1, EEF1A1, MYL7, TNNT2, CD81, MYL6, C3, LGALS3, AHNAK, CLYBL,
RNASE4, MYADM, DNAJB4, ANXA2, TTN, PARM1, CALM2, TSC22D3, RPL6, HSPA1B, HSPA5, RPS8, RPL22, MYOM2, SLN, ATP1B1, DNAJA4, SCGB1A1, LTBP4, CAPZB, CLIC4, LDHB, GPC1, MMP2, MRPL39,
GAS1, CISH, ACO2, SEC31A, SULT1A1, ASB11, YWHAH, RHOJ, FKBP3, FTH1, P4HB, MYL1, UPK3B, DSTN, ZBTB16, MICOS10, LUM, PINK1, RILPL1, ANXA5, ATP5F1B, HSPA8, UNC45B, SUMO2, EHD4,
GPX1, SMPX, PPARGC1A, UGP2, SYDE2, SLC38A2, CAV1, CSRP2, RPS20, PERP, PNP, ISLR, PYGB, PIGQ, PRKAR1A, BGN, PRNP, XBP1, MGP, TIMP2, NDUFA9, RPS4X, EIF4A2, SAR1A, RPL34,
STARD10, CST3, MFAP5, TUBA1B, RHEB, TRMT112, MYBPHL, MYH6, NUDT3, HSP90AB1, G0S2, MFN2, RPL3, RPL7A, PABPC4, IER3, DPT, ATP5MK, CS, DENND5A, SPARCL1, PTMA, APOE, RPS21, SELENBP1,
TOM1, NCKAP1, SPTBN1, H19, RPL18A, CORIN, NTN1, ALDOA, RAB2A, AMD1, RBPMS2, KLF2, HSPB1, PDK2, PRDX3, ANO10, CHCHD10, MYH7, CSDE1, MT1A, RPLP1, TUBA1A, RPS25, GSTP1, ISCU,
TMEM70, VDAC3, ADCY6, PPIA, B2M, PTGES3, TTLL1, NACA, OLFML2B, VIM, NDRG4, FRMD5, CTNNA1, CAPZA2, APP, PICALM, TIMP3, ADIPOQ, OAT, DKK3, CYP2E1, SERPINE2, MORF4L1, ACTA2, FSTL1,
EFHD2, S100A11, TAGLN, HIPK3, PHYH, IGFBP4, HSP90B1, NUDT4, FLNB, CD74, DDX17, BNIP3, MYL4, NDUFA11, S100A1, SAR1B, RPS23, YIPF7, PCOLCE, RHOBTB1, PMP22, NPPB, TXLNB, APOBEC2, MORF4L2,
ANKRD1, RGS5, BPIFA1, CFD, FKBP9
